Organism: Homo sapiens
Source: Enrichr library Proteomics Drug Atlas 2023
Set type: proteins whose abundance changes after treatment with a compound
Resource: https://www.nature.com/articles/s41587-022-01539-0

Up-regulated or higher (147):
- ABHD3 (abhydrolase domain containing 3, phospholipase)
- ADGRF1 (adhesion G protein-coupled receptor F1)
- ALK (ALK receptor tyrosine kinase)
- ALKBH3 (alkB homolog 3, alpha-ketoglutarate dependent dioxygenase)
- AMZ2 (archaelysin family metallopeptidase 2)
- ANAPC16 (anaphase promoting complex subunit 16)
- ANKRD13C (ankyrin repeat domain 13C)
- APOB (apolipoprotein B)
- APOBEC3F (apolipoprotein B mRNA editing enzyme catalytic subunit 3F)
- APOE (apolipoprotein E)
- ARAP3 (ArfGAP with RhoGAP domain, ankyrin repeat and PH domain 3)
- AREG (amphiregulin)
- BAHD1 (bromo adjacent homology domain containing 1)
- CALM2 (calmodulin 2)
- CCN1 (cellular communication network factor 1)
- CCND1 (cyclin D1)
- CCS (copper chaperone for superoxide dismutase)
- CD58 (CD58 molecule)
- CD63 (CD63 molecule)
- CDCA7 (cell division cycle associated 7)
- CDKN1A (cyclin dependent kinase inhibitor 1A)
- CEP120 (centrosomal protein 120)
- CKS2 (CDC28 protein kinase regulatory subunit 2)
- CLK1 (CDC like kinase 1)
- CLK4 (CDC like kinase 4)
- COQ6 (coenzyme Q6, monooxygenase)
- CRAT (carnitine O-acetyltransferase)
- CYBA (cytochrome b-245 alpha chain)
- DCDC1 (doublecortin domain containing 1)
- DDB2 (damage specific DNA binding protein 2)
- DIXDC1 (DIX domain containing 1)
- DKK1 (dickkopf Wnt signaling pathway inhibitor 1)
- DUSP4 (dual specificity phosphatase 4)
- EIF6 (eukaryotic translation initiation factor 6)
- EPHA1 (EPH receptor A1)
- EPS8L2 (EPS8 signaling adaptor L2)
- ERICH5 (glutamate rich 5)
- ETFDH (electron transfer flavoprotein dehydrogenase)
- EWSR1 (EWS RNA binding protein 1)
- F13A1 (coagulation factor XIII A chain)
- F2RL1 (F2R like trypsin receptor 1)
- FAM110C (family with sequence similarity 110 member C)
- FAM120C (family with sequence similarity 120 member C)
- FAS (Fas cell surface death receptor)
- FDFT1 (farnesyl-diphosphate farnesyltransferase 1)
- FGFBP1 (fibroblast growth factor binding protein 1)
- FHL2 (four and a half LIM domains 2)
- FTH1 (ferritin heavy chain 1)
- FTL (ferritin light chain)
- GALNT6 (polypeptide N-acetylgalactosaminyltransferase 6)
- GATC (glutamyl-tRNA amidotransferase subunit C)
- GDF15 (growth differentiation factor 15)
- GLRX (glutaredoxin)
- GPR108 (G protein-coupled receptor 108)
- GPRC5A (G protein-coupled receptor class C group 5 member A)
- HAUS7 (HAUS augmin like complex subunit 7)
- HBA1 (hemoglobin subunit alpha 1)
- HINT3 (histidine triad nucleotide binding protein 3)
- IDI1 (isopentenyl-diphosphate delta isomerase 1)
- IFITM3 (interferon induced transmembrane protein 3)
- IKBKG (inhibitor of nuclear factor kappa B kinase regulatory subunit gamma)
- ING1 (inhibitor of growth family member 1)
- INPP1 (inositol polyphosphate-1-phosphatase)
- ITM2B (integral membrane protein 2B)
- KCMF1 (potassium channel modulatory factor 1)
- KDELR2 (KDEL endoplasmic reticulum protein retention receptor 2)
- KDM6A (lysine demethylase 6A)
- KIF26A (kinesin family member 26A)
- KLHL23 (kelch like family member 23)
- KSR1 (kinase suppressor of ras 1)
- KTI12 (KTI12 chromatin associated homolog)
- L1CAM (L1 cell adhesion molecule)
- LGALS1 (galectin 1)
- LRRC14 (leucine rich repeat containing 14)
- MAP1LC3B2 (microtubule associated protein 1 light chain 3 beta 2)
- MARCKS (myristoylated alanine rich protein kinase C substrate)
- MARCKSL1 (MARCKS like 1)
- MBP (myelin basic protein)
- MCRIP1 (MAPK regulated corepressor interacting protein 1)
- MEAK7 (MTOR associated protein MEAK7)
- MPV17L2 (MPV17 mitochondrial inner membrane protein like 2)
- MSLN (mesothelin)
- MT2A (metallothionein 2A)
- MTHFR (methylenetetrahydrofolate reductase)
- MVB12B (multivesicular body subunit 12B)
- MYT1 (myelin transcription factor 1)
- NAT9 (N-acetyltransferase 9)
- NDFIP2 (Nedd4 family interacting protein 2)
- NEK3 (NIMA related kinase 3)
- NEU1 (neuraminidase 1)
- NOP10 (NOP10 ribonucleoprotein)
- NR2F2 (nuclear receptor subfamily 2 group F member 2)
- NRIP1 (nuclear receptor interacting protein 1)
- NT5E (5'-nucleotidase ecto)
- NUS1 (NUS1 dehydrodolichyl diphosphate synthase subunit)
- OASL (2'-5'-oligoadenylate synthetase like)
- ORC1 (origin recognition complex subunit 1)
- P2RX4 (purinergic receptor P2X 4)
- PALB2 (partner and localizer of BRCA2)
- PBX3 (PBX homeobox 3)
- PLPP2 (phospholipid phosphatase 2)
- POP5 (POP5 ribonuclease P/MRP subunit)
- PSRC1 (proline and serine rich coiled-coil 1)
- PTMS (parathymosin)
- PTP4A2 (protein tyrosine phosphatase 4A2)
- PTPRU (protein tyrosine phosphatase receptor type U)
- RBPJL (recombination signal binding protein for immunoglobulin kappa J region like)
- RDH10 (retinol dehydrogenase 10)
- RHOF (ras homolog family member F, filopodia associated)
- RINL (Ras and Rab interactor like)
- RNF126 (ring finger protein 126)
- RNF138 (ring finger protein 138)
- RNF14 (ring finger protein 14)
- RNF149 (ring finger protein 149)
- RPS12 (ribosomal protein S12)
- RRAGD (Ras related GTP binding D)
- S100A6 (S100 calcium binding protein A6)
- SASH1 (SAM and SH3 domain containing 1)
- SEC22A (SEC22 homolog A, vesicle trafficking protein)
- SERPINB5 (serpin family B member 5)
- SF3B4 (splicing factor 3b subunit 4)
- SH2D3A (SH2 domain containing 3A)
- SLC11A2 (solute carrier family 11 member 2)
- SLC12A4 (solute carrier family 12 member 4)
- SLC45A4 (solute carrier family 45 member 4)
- SLC7A6OS (solute carrier family 7 member 6 opposite strand)
- SLFN5 (schlafen family member 5)
- SOCS2 (suppressor of cytokine signaling 2)
- SPHK2 (sphingosine kinase 2)
- SPRYD3 (SPRY domain containing 3)
- SREBF1 (sterol regulatory element binding transcription factor 1)
- STARD3 (StAR related lipid transfer domain containing 3)
- STYX (serine/threonine/tyrosine interacting protein)
- SVBP (small vasohibin binding protein)
- TAX1BP1 (Tax1 binding protein 1)
- TDG (thymine DNA glycosylase)
- TEP1 (telomerase associated protein 1)
- TFPI (tissue factor pathway inhibitor)
- TMOD2 (tropomodulin 2)
- TNFRSF21 (TNF receptor superfamily member 21)
- TP53I3 (tumor protein p53 inducible protein 3)
- TST (thiosulfate sulfurtransferase)
- TTYH3 (tweety family member 3)
- WASHC3 (WASH complex subunit 3)
- XPC (XPC complex subunit, DNA damage recognition and repair factor)
- ZNF324 (zinc finger protein 324)
- ZNF428 (zinc finger protein 428)

Down-regulated or lower (146):
- FIG4 (FIG4 phosphoinositide 5-phosphatase)
- CLSPN (claspin)
- IFT57 (intraflagellar transport 57)
- SLC9B2 (solute carrier family 9 member B2)
- POC1A (POC1 centriolar protein A)
- ASAH1 (N-acylsphingosine amidohydrolase 1)
- ANLN (anillin, actin binding protein)
- UBAP1 (ubiquitin associated protein 1)
- TOP2A (DNA topoisomerase II alpha)
- BLM (BLM RecQ like helicase)
- WWOX (WW domain containing oxidoreductase)
- CNTNAP3 (contactin associated protein family member 3)
- CEP89 (centrosomal protein 89)
- MRPL57 (mitochondrial ribosomal protein L57)
- PXMP2 (peroxisomal membrane protein 2)
- PHLDB2 (pleckstrin homology like domain family B member 2)
- OSER1 (oxidative stress responsive serine rich 1)
- IMPA2 (inositol monophosphatase 2)
- CBFA2T2 (CBFA2/RUNX1 partner transcriptional co-repressor 2)
- ENOX1 (ecto-NOX disulfide-thiol exchanger 1)
- RELB (RELB proto-oncogene, NF-kB subunit)
- SYTL3 (synaptotagmin like 3)
- PIGU (phosphatidylinositol glycan anchor biosynthesis class U)
- EXO1 (exonuclease 1)
- CDC7 (cell division cycle 7)
- B9D1 (B9 domain containing 1)
- DIAPH3 (diaphanous related formin 3)
- CEP128 (centrosomal protein 128)
- TRIM62 (tripartite motif containing 62)
- CHEK1 (checkpoint kinase 1)
- NCOA7 (nuclear receptor coactivator 7)
- ADCY10 (adenylate cyclase 10)
- RAD51AP1 (RAD51 associated protein 1)
- CSE1L (chromosome segregation 1 like)
- KIAA1671 (KIAA1671)
- FANCA (FA complementation group A)
- INPP4B (inositol polyphosphate-4-phosphatase type II B)
- RBBP8 (RB binding protein 8, endonuclease)
- RAB11FIP2 (RAB11 family interacting protein 2)
- NAAA (N-acylethanolamine acid amidase)
- KIF20B (kinesin family member 20B)
- WDR25 (WD repeat domain 25)
- PDE4A (phosphodiesterase 4A)
- CYB561 (cytochrome b561)
- MB21D2 (Mab-21 domain containing 2)
- RAD54B (RAD54 homolog B)
- CENPU (centromere protein U)
- UBE2J1 (ubiquitin conjugating enzyme E2 J1)
- KIAA1191 (KIAA1191)
- PROSER3 (proline and serine rich 3)
- AGO1 (argonaute RISC component 1)
- NOS1AP (nitric oxide synthase 1 adaptor protein)
- SYT1 (synaptotagmin 1)
- CPAP (centrosome assembly and centriole elongation protein)
- KIFC1 (kinesin family member C1)
- BTBD9 (BTB domain containing 9)
- CELSR1 (cadherin EGF LAG seven-pass G-type receptor 1)
- CCNB1 (cyclin B1)
- KIF11 (kinesin family member 11)
- ANKRD18B (ankyrin repeat domain 18B)
- GMNN (geminin DNA replication inhibitor)
- SPC25 (SPC25 component of NDC80 kinetochore complex)
- IRS2 (insulin receptor substrate 2)
- CDC6 (cell division cycle 6)
- NDC80 (NDC80 kinetochore complex component)
- BRIP1 (BRCA1 interacting DNA helicase 1)
- CDKAL1 (CDKAL1 threonylcarbamoyladenosine tRNA methylthiotransferase)
- GPX8 (glutathione peroxidase 8 (putative))
- CTSC (cathepsin C)
- PRC1 (protein regulator of cytokinesis 1)
- MMACHC (metabolism of cobalamin associated C)
- PDE4B (phosphodiesterase 4B)
- SORT1 (sortilin 1)
- KMT2B (lysine methyltransferase 2B)
- SGO1 (shugoshin 1)
- ADAR (adenosine deaminase RNA specific)
- CUL7 (cullin 7)
- NCOA2 (nuclear receptor coactivator 2)
- GRK6 (G protein-coupled receptor kinase 6)
- SNX10 (sorting nexin 10)
- CENPO (centromere protein O)
- GALNT10 (polypeptide N-acetylgalactosaminyltransferase 10)
- MYRF (myelin regulatory factor)
- MPP1 (MAGUK p55 scaffold protein 1)
- TPX2 (TPX2 microtubule nucleation factor)
- ARHGEF40 (Rho guanine nucleotide exchange factor 40)
- SKP2 (S-phase kinase associated protein 2)
- HMMR (hyaluronan mediated motility receptor)
- ZMIZ1 (zinc finger MIZ-type containing 1)
- ATXN7L1 (ataxin 7 like 1)
- LEPROTL1 (leptin receptor overlapping transcript like 1)
- IQGAP2 (IQ motif containing GTPase activating protein 2)
- AP1S2 (adaptor related protein complex 1 subunit sigma 2)
- P4HA1 (prolyl 4-hydroxylase subunit alpha 1)
- VPS13A (vacuolar protein sorting 13 homolog A)
- PRR11 (proline rich 11)
- PLK1 (polo like kinase 1)
- SERPINC1 (serpin family C member 1)
- SLC19A2 (solute carrier family 19 member 2)
- CDCA5 (cell division cycle associated 5)
- CSNK1G1 (casein kinase 1 gamma 1)
- RRM2 (ribonucleotide reductase regulatory subunit M2)
- FUT1 (fucosyltransferase 1 (H blood group))
- PHLDA3 (pleckstrin homology like domain family A member 3)
- PIMREG (PICALM interacting mitotic regulator)
- PSAT1 (phosphoserine aminotransferase 1)
- JADE1 (jade family PHD finger 1)
- DROSHA (drosha ribonuclease III)
- SH3PXD2A (SH3 and PX domains 2A)
- SYNE2 (spectrin repeat containing nuclear envelope protein 2)
- PPT1 (palmitoyl-protein thioesterase 1)
- SMYD3 (SET and MYND domain containing 3)
- SEMA6B (semaphorin 6B)
- CENPM (centromere protein M)
- CENPI (centromere protein I)
- BUB1B (BUB1 mitotic checkpoint serine/threonine kinase B)
- MINDY4 (MINDY lysine 48 deubiquitinase 4)
- THAP4 (THAP domain containing 4)
- THSD4 (thrombospondin type 1 domain containing 4)
- AMDHD2 (amidohydrolase domain containing 2)
- TATDN2 (TatD DNase domain containing 2)
- TRDMT1 (tRNA aspartic acid methyltransferase 1)
- HELLS (helicase, lymphoid specific)
- PCLAF (PCNA clamp associated factor)
- CRYM (crystallin mu)
- FBXO5 (F-box protein 5)
- ATF6 (activating transcription factor 6)
- PDSS2 (decaprenyl diphosphate synthase subunit 2)
- ARHGAP26 (Rho GTPase activating protein 26)
- MASTL (microtubule associated serine/threonine kinase like)
- LYSMD3 (LysM domain containing 3)
- AEBP2 (AE binding protein 2)
- SHROOM1 (shroom family member 1)
- CCNA2 (cyclin A2)
- USP37 (ubiquitin specific peptidase 37)
- FANCG (FA complementation group G)
- TK1 (thymidine kinase 1)
- PPP1R12B (protein phosphatase 1 regulatory subunit 12B)
- DRC4 (dynein regulatory complex subunit 4)
- UBE2S (ubiquitin conjugating enzyme E2 S)
- ENTPD4 (ectonucleoside triphosphate diphosphohydrolase 4)
- UHRF1 (ubiquitin like with PHD and ring finger domains 1)
- SHCBP1 (SHC binding and spindle associated 1)
- KIF22 (kinesin family member 22)
- PSMF1 (proteasome inhibitor subunit 1)
- RHBDD1 (rhomboid domain containing 1)

Gene set: SAR020106
